Organism: Homo sapiens
Source: Enrichr library Sciplex Drug Perturbation Signatures 2025
Set type: genes differentially expressed after treatment with a drug or compound
Resource: https://jaspar.elixir.no/

Up-regulated or higher (497):
ADRM1, POLA2, NDUFB8, TGOLN2, ERN1, ASTN2, TPD52, SPINT2, INO80, ACYP2, SSR1, FGF13, ZYG11B, ACTR2, CCNL2, TBC1D16, GTF2E2, ASPM, RPS29, SMG1, SSR3, ATOSA, RPS8, KRT18, BMPR2,
RNF169, AKAP1, CPEB4, GOLPH3, SIL1, WWP1, SLC9A7, OS9, CACNG4, SCAP, PCDH7, XPNPEP3, SENP6, NUCKS1, DNM1, TEX14, RSF1, RHOD, JARID2, SPG11, GMDS, SMIM14, KLHL22, HSPA4, SPNS1,
GCLC, EIF2S3, HLCS, MAZ, CUEDC1, F11R, RPL31, TEX2, MGME1, RPS19, RPL21, KRT8, RPL13A, RPS12, KSR1, VPS72, PPM1B, ANKRD28, RALGAPA2, DSPP, MXD1, TRERF1, RPL27A, MYL12B, LARS1,
CLPTM1, GNS, KANTR, ARPC2, RBM47, PYCARD, PRSS23, GTF2IRD2B, TRIM24, NCOR2, SUMF2, CD47, NDFIP1, RHOBTB3, HIVEP3, PHPT1, TIMP1, SFXN1, SAMHD1, NUP107, TMEM205, GLCCI1, ABHD12, DGKE, NAP1L1,
AURKA, ARMC9, S100A14, ZNF282, HECTD1, RPS4X, TLK1, ZNF33B, TRPS1, TOGARAM1, TMEM181, DNAJC13, HDGF, ZBTB41, SGMS1, METTL16, STX8, CHMP2B, RB1, CST3, PPM1G, DENND1A, CREBBP, SLCO3A1, AKAP9,
FTH1, PIK3CB, ATP5F1E, ZKSCAN1, CENPB, ECPAS, PRR14L, RPL37, EMC3, CNNM2, TNRC6A, EPN2, SEMA3C, RPS5, ARID4B, PROC, NOL10, TMCC1, HM13, MLPH, ANKRD17, RPL7A, LAMC1, USP1, FAM193A,
CD81, IGFBP5, PPP2R5E, BCKDHB, PLK2, MSRA, HYCC2, RASSF3, SLC6A14, PRKD2, SPIDR, RBM23, ESD, OFD1, METTL2B, XRN2, RSL24D1, RPS7, MKI67, RPL30, NRAS, SFXN2, TAF4, DOCK6, WDR33,
COX7C, STAT3, GRINA, BOD1L1, PSMD4, PRR11, SEC22C, OIP5, KMT2A, PPP1R14B, DDB1, PHGDH, TSEN2, ZNF292, AFAP1, SELENON, ATP9A, CDPF1, MGMT, VTI1A, TOP6BL, NSMCE2, ABTB3, SET, CUX1,
APOLD1, TXNRD1, BCAT2, SYNJ2BP, RALGPS2, ARHGAP26, RPL18A, COL18A1, TMEM260, SUGP2, P2RX4, UGCG, CAPNS1, AURKAIP1, CBFA2T2, ARL15, NUDT19, AMBRA1, SCAF11, NRP1, PITPNC1, DDI2, FLNB, XIAP, EIF3K,
KTN1, SLF2, BSPRY, CDK19, SORT1, FCHSD2, HELLS, HNRNPUL1, RPL36A, SMAD2, NLN, MTERF4, WWP2, RPL7, CLEC16A, MAP3K1, YY1AP1, EPB41L1, SLC12A2, NEDD8, REV3L, MICU1, ABCC1, RPS16, CEP120,
NOP56, DENND4C, EFCAB14, SLC35D4, MREG, VPS36, PSMA4, PBRM1, LDAH, ARF1, LARP4, CDK14, UBN2, CLASP2, TAOK1, TAC4, EEF1A1, GLRA3, ABHD2, GATAD2A, UBA52, PCM1, RPL11, TBC1D8, NSD1,
CCND1, ERGIC2, ATRX, RARA, MYOF, ATXN7L1, ST8SIA4, MPG, CCSER1, SLC35D1, HNRNPU, PTPRD, TMEM141, UBL4A, YTHDF1, CA2, ECE1, WAPL, RTN3, HIF1A, GNA14, RGS12, LRP1B, NOMO1, DOP1B,
EIF1, SNRPA, MRPL13, AFDN, NRIP1, S100PBP, FBXW8, SART3, TMEM64, NONO, PLEKHB2, PPFIA1, EXOC6, SYTL2, ST8SIA6, ASCC1, EHBP1, CCDC148, RPL28, HLTF, MXD4, TAF1B, RABEP1, NHS, RPS21,
ATAD1, MECP2, POM121, CRCP, SERINC5, DDX54, RDX, HS3ST5, HDAC8, ABL2, DOCK1, STC2, RPS27, NR2C2, SEPTIN9, RAPH1, ABL1, CSDE1, NELFCD, ERBB3, RPL6, PPP1CA, HEBP2, RPS15, PPM1A,
LRP10, FARP1, CDK5RAP2, MDM4, MLEC, ESRP1, PEX14, PCNX2, MYO9A, CALR, SLC30A5, UBR3, HACD2, PYM1, PIP5K1A, COBL, TMEM150C, EEA1, YIPF6, TAB2, GDNF, THRAP3, KPNA6, PLEC, BMP7,
PRDM15, PPHLN1, PHC3, PLXDC2, SMU1, GOLGA2, N4BP1, CIZ1, PAPSS2, BRWD1, RIGI, REST, RHPN2, SH3RF1, CCDC125, COP1, ANKRD30BL, GAPDH, PRPF8, FZR1, RPL18, TYW1, TRIM25, RACK1, EMP2,
ERC2, SLC25A26, DDX6, KLHL12, PAFAH1B2, HACL2, PHACTR2, GATAD2B, MARCHF6, ZMYM4, PUM1, ACIN1, SMUG1, HMGN1, ARIH1, NOC2L, SZRD1, HIPK2, LARGE1, RERE, ATG12, LGALS3, CD151, UBE2H, QRICH1,
GIGYF2, STARD10, SPAST, SSBP2, LARP1, NSMAF, PABPC1, BRD3, SQLE, RRBP1, GPRC5A, PTPRF, RPLP1, NECTIN1, CCT4, SPTBN1, PTPN4, NUSAP1, EP300, BLTP2, RAD23A, PSMA7, ELOVL6, KDELR1, TFF3,
BCAS3, BPTF, KIF2A, TIMM9, EIF4G3, MAVS, OXA1L, RPL23, RPSA, HS3ST3A1, SERPINA3, CD24, MTSS1, PRDM10, SLC24A3, ADCY9, FOXP1, FAM120A, WDPCP, DYNLL2, ADAMTS19, NIPBL, ARB2A, MIB1, SLC7A2,
RPS27A, ZNHIT1, CTCF, FUT8, SYDE2, MAGT1, SGCG, WNK1, H3-3B, OSBPL8, PARVA, GNAS, RPS24, BCAS1, EIF2AK2, SETD2, RPL37A, GLRX5, RPLP0, MYO5C, RPS3, LSR

Down-regulated or lower (498):
ETNK1, PKM, NR1D2, ADD1, TBCD, LMTK2, FBP1, USP9X, MAP4K3, SLAIN2, ALMS1, RNASE3, ANKRD13C, NDUFAF6, GNA13, UBE2E2, CCZ1B, TUBA1A, CDC73, H1-10, LGALS3BP, UBE2O, ABCC5, ROCK1, WDFY3,
ATP1A4, ANKRD26, GALNT6, CYRIB, PNKD, SERINC3, NOS1AP, MPRIP, ARIH2, NPRL3, TNPO3, GOLGA4, BCAS4, CHD7, TSC22D1, XBP1, CNOT2, CCDC7, UBC, SNTB2, TAF15, ZZZ3, PDIA6, NHERF1, NUFIP2,
MTA3, FOXO3, TXN2, MAML3, GFPT1, ADIPOR2, PSEN1, SAPCD2, MVD, RNF38, ERBB4, PRKDC, CHD1, DTNB, BAG3, LARP1B, SNX1, ENO1, MSH2, DST, WWOX, P4HB, FANCA, NPDC1, ALKBH5,
PPP2R2D, ENOSF1, LSM14A, DCDC2, TET3, ATP6V0D1, CCT2, VMP1, ATXN2, PDCD4, NRCAM, KIF11, AP4E1, DNMBP, FAF1, RAB10, SMCHD1, CHLSN, BSG, PAFAH1B1, NRF1, NFIB, VPS13B, MARK2, TMEM245,
DHX9, WWC1, PPIB, EZH2, MAP3K7, CELF1, RAB3GAP1, PARD3, SPPL3, YARS1, RCL1, TRIM44, CAPZA1, RAD18, HNRNPF, NUDCD1, PPRC1, SCAI, SNX4, BZW2, APRT, TTC19, EIF3G, PPP4R2, MYO1E,
RPL36, AOPEP, ZFHX3, SCYL2, NECAB1, TAF3, RAB5A, RNF4, MZT2A, CYB561, MED13L, GPC6, ATXN7, RAB6A, THADA, ATP8B1, PTRH2, KDM3B, LIMS1, SETX, MEGF9, GLI3, DNAJC1, MCM5, FAM20B,
DDX42, BRCA1, TPM3, ATRNL1, TANC2, ACBD6, PBX1, SMARCC2, SLC25A2, FBXL20, BICDL1, KDM2A, LUC7L, GCC2, DENND4A, TRIM37, RABGAP1, CMIP, TLE1, EEF1A2, UBR4, ZNF207, HSP90AA1, DNAJC11, SON,
PRPF40B, HECTD4, PDXDC1, HMGB1, PPDPF, PITPNB, SND1, SMC1A, DEPDC5, CDK17, CALCR, AGPAT2, XRCC5, AREG, HSF1, SELENOI, TUFM, RPRD1A, SERF2, CCDC91, ASXL2, BCL2, MYO6, ARL8B, LPP,
PTPRK, MRTO4, KIF5B, TAPT1, SYNE2, SH3BP5, GRHL2, ATRAID, LRIG1, WEE1, TGFB2, ISG20L2, POLA1, SYTL4, NDUFS1, SEC31A, RNASEK, TNK2, SUPT5H, TRIM56, ARID1B, SNRPD2, HNRNPA3, TFF1, SVIL,
RSL1D1, SYPL1, INPP5F, PRPSAP2, DNASE1L1, SMIM44, SLC38A1, GPHN, ETV6, FBXL17, ZCCHC7, LITAF, DLGAP3, PTPN2, APBB2, MEF2A, HSPB1, ATP2C2, PTMS, EZR, FKBP3, LRSAM1, NCOA3, NPLOC4, YWHAE,
INTS2, CWF19L1, ELOF1, ELF2, MAGI3, ATAD2, GAREM1, MYB, SOS1, SCAF1, PUS7, FMN1, XPO4, RTF2, ITGB1, RPL8, EIF3B, WDR20, PPP3CC, ZNRF2, JUN, SNRPA1, PI4KA, ALG8, DIDO1,
B4GALT1, CTTN, CRY1, SNX24, KANSL1, GNB1, DDX17, MRPS34, RXRA, MAP3K3, STK24, CD46, CAPRIN1, PAN3, SIAH2, TUBA1B, DPY19L4, SMURF2, NUMB, DPYD, CAMK2G, STAT1, THRB, TRA2A, HEATR5B,
LDLRAD4, IDE, MCU, GREB1, ZMYND8, MMS22L, XRCC6, GAN, MROH1, NAA25, KDM3A, TPM4, UEVLD, TCF12, XRCC2, RIOK3, TNPO2, IGSF3, RNGTT, WBP4, MKLN1, TBC1D32, JAK2, PKIB, NFAT5,
MCM3AP, ITPKC, FOXA1, VGLL4, SPIRE1, RASA2, ETF1, CDC42SE2, FREM2, CBL, KANK2, PDSS1, ECD, UBE4B, PTGES3, GK5, PRKX, ORAI2, DYNC1H1, PHF12, TRIO, IFI6, OSBPL9, VCP, PLCB1,
EXOC6B, FASN, LOC112694756, ITPK1, PCCA, PRKCE, CCNK, PHIP, DBF4, SKIL, ADNP, NAPG, GMEB1, PTGES2, RPS6KB1, ZNF124, TBC1D9, ARSG, NECTIN2, PBX3, AUTS2, CHMP1A, CAMKMT, COX6C, IFI27,
GRIK5, ZZEF1, GABPB1, GNPDA1, ASH1L, DNMT1, SPTLC2, FNDC3B, VDAC2, JUP, RIMS2, CMSS1, LGR4, WDR81, NAALADL2, BRIP1, TRIM33, DGKH, AVEN, ZNRF3, XXYLT1, TKT, BLTP1, PPM1D, TCF7L2,
RBM14-RBM4, RABL6, NDUFAB1, KLHL18, ACTN1, COX4I1, TBC1D5, MYO1B, YWHAZ, ITPRID2, COPE, RCCD1, GPATCH8, PRPF40A, MBD4, INVS, SFMBT2, MBTD1, KIAA1671, POLDIP3, GMPS, TMEM178B, FOXK2, CARHSP1, EPB41L2,
CELSR1, TMEM33, AK1, TNRC18, PUM2, PRRC2B, FUS, TTL, GLYR1, NT5C2, UBE2J2, MACF1, ZDHHC17, EVL, COA1, CMC2, TRAF3, SLC38A2, NBAS, RBBP6, MTPN, WAC, PHYKPL, PDXK, NTN1,
CYP20A1, NCOA1, SULF2, MDN1, TBL1XR1, SLC39A6, RESF1, KDELR2, PRRC2C, CIP2A, SS18L1, PRDX2, LCORL, SLC7A1, RBMS1, CADM1, DIAPH1, TENM3, CSPP1, LDLR, RC3H2, MYH9, BBLN, DCAF10, CCNT2,
SYAP1, HDAC1, NCOA6, DLG1, MARK3, RPRD2, GNAI3, BTAF1, DTNA, NMD3, RBM39, LARP4B, RPS17, STRBP, TOP1, AKAP10, CTNNA3, AP2S1, UGDH, ZHX3, MED6, PCCB, ESR1

Gene list: MCF7 ROSCOVITINE 10NM 24H
